GATA3 OE HUMAN GSE24249 CREEDSID GENE 649 DOWN
Homo sapiens, ChEA3 benchmark signatures

Content: genes that go down after a single transcription factor is knocked out, knocked down or overexpressed (GEO study)

Genes (215):
F2RL1, EVA1A, DUXAP10, CARD8, CELF2, AOX1, CFHR1, ANXA6, KCTD12, AFAP1L1, PRR5L, SYNE3, ADGRF5, IGFBP7, STAT6, CAMK1D, NECTIN3, ASAP1-IT2, IGFBPL1, LAPTM5, ZEB1, ABLIM3, PLPP3, MCTP1, RBM26-AS1,
ANKRD29, BLID, CDC42-IT1, BID, DUXAP9, FSCN1, NR3C2, NIBAN1, IFI16, TGFBI, RBMS3, SLAIN1, IRS1, SMAD1, SHISA2, ESAM, GFPT2, DET1, LBH, CST1, NTN4, TENT5C, IFI44, NEGR1, IRX5,
NOG, CASP4, FGF5, SUV39H2, GPSM3, IGDCC4, CAB39L, NXPE3, ETV4, NEK3, SYT15, KHDRBS3, SERPINE2, CXXC5, CPED1, CCDC80, TOX2, GPR68, SLC22A3, TSPAN12, MUC1, PCDHB10, NDRG1, NCOA1, GNB4,
GATA6-AS1, ASAP1-IT1, ACOX2, GPC6, PRSS12, KLF13, IFITM1, LOX, ZNF618, PAG1, STEAP1, GATA6, LPAR1, OAS2, CLMP, CAMK2D, COL27A1, CCNA1, ENPP1, APCS, RGS2, GJA1, LYRM7, CTSD, INHBB,
NNMT, GATA3, ZFYVE28, SAA2, EMP1, SPANXB1, ADSS1, EDNRB, EHF, OASL, MBOAT1, CDH11, G0S2, SPMIP8, PABPC4L, ASB9, CD82, VIPR1, PCDHB14, SH3RF3, TMCC3, CPE, ENDOD1, SEMA3C, ARHGDIB,
EVI2B, PHACTR2, ZNF804A, CYP1A1, LIFR, LTBP1, SLC43A1, SPANXC, LPXN, SMCO4, FAT4, UCP2, ROBO1, IFIT3, CST2, NFKBIZ, PXDN, PNPLA3, SORCS2, TMEM71, CCDC3, CYP1B1, CHST2, SNHG5, FZD1,
SIX1, EIF3C, ITGA5, FOXA2, MMP14, PLAAT1, STMN3, TEAD1, IRX3, CEMIP, SPANXA1, IL11, NRIP1, NANOS1, LINC00261, LINC00869, STEAP3, FST, ATP2B1, CARD8-AS1, ABHD17C, ROBO4, CCDC69, CRACD, ZBED8,
TRIB2, AGR2, STEAP2, GXYLT2, CST4, DEF6, SSBP3, TNFRSF1A, AK4, PRKAR2B, FOXF2, ZCCHC24, IFIT1, GALNT18, TCF7L2, HAS2, SATB1, STOM, PLCL2, ADRB2, P2RY2, LIX1L, NHERF2, PCLO, STAC,
BACE2, COL8A1, SLC38A4, SPRY1, SLC16A7, SPTLC3, GAL, TPK1, TRIM6, SH3PXD2A, PRICKLE1, TRIM73, ARNT2, DPYSL2, KRT81
